Mef2D Photoreceptor Competition Tissue-Specific GSE61389 1
Mus musculus, Enrichr library RNAseq Automatic GEO Signatures Mouse

Study: GSE61389
Set type: genes differentially expressed between conditions of a GEO RNA-seq study

Up-regulated or higher (250):
A230052G05Rik, Aacs, Ahsa1, Aif1, Alpk1, Amer2, Ankrd2, Apela, Arhgap19, Arhgap28, Arid3c, Arln, Armc9, Asap3, Asl, Atf3, Atp7b, Atp8b2, AW011738, B2m, Bcl2l15, Bicd2, Blvrb, Brca1, Btbd17,
Btg2, C030048H21Rik, C1qa, C1qb, C1qc, C3ar1, Cadm1, Calml4, Camkk1, Ccdc13, Ccdc187, Ccdc33, Cd1d2, Cd74, Cebpa, Cerk, Cfap206, Cfap74, Cibar2, Cltrn, Cngb1, Col17a1, Col26a1, Col27a1, Col5a3,
Cpm, Cracdl, Crcp, Ctsk, Cutal, Cxxc5, Cyp4f39, D430019H16Rik, Dctn1, Dctpp1, Cr2, Dock2, Dock8, Ebpl, Efcab11, Ehd1, Elovl2, Ephb3, Exoc1l, Exoc3l, Fabp7, Fat2, Fcgr1, Fgd3, Fgfr3,
Fhad1, Fut2, Fzd10, Gal3st4, Galnt4, Galnt7, Gdpgp1, Gje1, Gm10645, Gm12842, Gm12993, Gm13384, Gm14276, Gm14303, GM28046, Gm29397, Gm4149, Gm8935, Gm9949, Gm9964, Got1l1, Gpc2, Gpr132, Gpr137b, Gvin2,
H1f6, H2af-ps2, H2bc6, Hao2, Has2, Havcr2, Hes5, Hexb, Hrk, Hs3st3b1, Hsdl1, Htra1, Igdcc3, Igf2bp2, Igfbpl1, Iigp1, Il23a, Il9r, Inhbb, Insm1, Itga6, Itpr3, Jund, Kank1, Kcng1,
Kcnn1, Kctd11, Kifc3, Kiss1r, Klf10, L3hypdh, Lad1, Larp7-ps, Lhfpl3, Lin28a, Loxl4, Lrat, Lrp8, Lvrn, Lyz2, Map3k14, Mapk15, Mars1, Mboat1, Mesp1, Mkrn2os, Mlf1, Mns1, Mobp, Mogat1,
Mpeg1, Mpped2, Mtfp1, Mthfd2, Mttp, Myo15b, Naaa, Npl, Nppb, Nxph4, Ostc, P2ry12, Padi6, Pax7, Perp, Phf23, Phlda3, Plcd1, Plp1, Ccn3, Pmfbp1, Poc1b, Pomc, Mbp, Proser2,
Prr15l, Prr7, Prss38, Psd2, Ptx3, Rab27a, Rab3il1, Rab44, Rabepk, Rasl11a, Rbm20, Rbm46, Recql4, Rfx2, Rhbdl3, Rhpn1, Rpl34-ps1, Rpl34-ps2, Rraga, Rragd, Rrbp1, Ryr2, Samd8, Sash3, Saxo1,
Scube1, Scube3, Sdc2, Sdc4, Sephs2, Sertad3, Shisa2, Six1, Slc16a8, Slc22a29, Slc25a10, Slc26a2, Slc27a2, Slc39a4, Slc45a3, Smad6, Snx30, Spart, Spata21, Srf, St6galnac2, Stag3, Syne3, Tbc1d8, Tcp11,
Tead3, Tgtp2, Tifa, Tlr2, Tmc6, Tmem86a, Tmie, Tnfrsf13c, Top1mt, Tph1, Trim36, Tyrobp, Ube2t, Ugt8a, Unc5c, Upk3b, Vcan, Vgll4, Wfikkn2, Wnt7a, Wnt9a, Xrra1, Zan, Zfp781b, Zswim5

Down-regulated or lower (250):
1700028K03Rik, 6330549D23Rik, A930003A15Rik, A930004D18Rik, Acta1, Actr3b, Adamts3, Adcy1, Adh6b, Adipor1, Afap1l1, Aldh1a7, Amph, Amz2, Ankrd31, Ap2a2, Ap3m2, Apobec2, Arfgef1, Arg2, Arhgap10, Arr3, Arsg, Arsi, Asrgl1,
Atg4c, Atp10a, Atp11a, BB114814, BC027072, Bpifb6, Bzw2, Cacna1s, Capza1, Casp7, Ccdc201, Ccdc63, Ccl9, Cd276, Cd46, Cd59a, Cdc25c, Cdcp3, Cdr2, Celf3, Cers4, Cfap157, Chrm2, Chst3, Ckb,
Clca1, Cldnd1, Clip4, Cnksr1, Cpne7, Cpt1a, Csrp3, Ctso, Ahrr, D16Ertd472e, D630045J12Rik, Dennd10, Depp1, Dgkg, Diaph3, Dixdc1, Dnah9, Dpf3, Drd4, Dusp22, Ehd4, Enam, Eps8, Faap100, Fam110a,
Fbxo32, Fcamr, Fhod3, Fmn1, Fndc1, Frem3, Frmd5, Fscn2, Gabrr3, Glb1l2, Glmn, Gm10803, Gm15425, Gm15626, GM29236, Gm37317, Gm5148, Gnat2, Gngt1, Gpr61, Gprin1, Gpsm2, Grtp1, Guca1a, Guca1b,
Hapln3, Herc3, Hk2, Hps3, Hspb3, Hspb6, Iqgap1, Jag1, Jchain, Kash5, Kcnj9, Kcnv2, Kif1b, Klhl3, Klhl36, Ktn1, Laptm4b, Lats2, Lca5, Ldha, Lrfn2, Lrp2, Lrrc57, Lrtm1, Lsm14a,
Madd, Mapk12, Memo1, Myadml2, Mybphl, Myom1, Nadk2, Ncam1, Nebl, Negr1, Nsun4, Nxph3, Olfm3, Olfml3, Opn1sw, Osbpl3, P2rx5, Paqr9, Pcdh15, Pcmtd2, Pcp4l1, Pde6a, Pde6h, Pde8b, Pdzph1,
Pfkfb3, Phactr3, Pla2r1, Plekha1, Plekhf2, Plekhh2, Pomgnt1, Ppa2, Ppargc1a, Ppm1h, Ppm1j, Ppm1n, Ppp1r1a, Ppp1r3a, Ppp1r3c, Ppp2r2b, Ppp2r5a, Ppp2r5e, Pptc7, Prickle1, Prkd1, Prmt8, Psd, Pygm, Rab30,
Rabgef1, Rad54b, Rapgef5, Rasa3, Rasgrf2, Rcvrn, Rd3l, Rgs20, Rgs3, Riiad1, Sag, RP23-202K1.1, Rpl34, Rps3a1, Rrp1b, Rspo2, S100a10, Sfxn2, Sh3gl2, Shroom2, Sik1, Sik2, Sirpa, Skida1, Skp2,
Slc16a1, Slc16a6, Slc26a6, Slc31a2, Slc35g2, Slc38a3, Slc44a1, Slc6a2, Slc8a3, Sncb, Sntg2, Sorcs3, Srpk3, St8sia1, Stard7, Stard9, Stc2, Strip2, Stxbp1, Styx-ps, Sv2b, Me1, Tecrl, Tll1, Tmem127,
Tmem26, Tmlhe, Tnfaip3, Tnfsf13, Tnfsfm13, Tnnt1, Tpbg, Trpc1, Trpm1, Tspan17, Tspan18, Ttc7b, Txndc5, Ubash3b, Uckl1, Vldlr, Vps37a, Vtn, Wdr17, Wnt9b, Xylt1, Zfp36l2, Zfp532, Zfp715, Zscan29
